Organism: Homo sapiens
Source: Enrichr library Table Mining of CRISPR Studies
Set type: hits from tables of published CRISPR screens

Genes (14):
- APPL2 (adaptor protein, phosphotyrosine interacting with PH domain and leucine zipper 2)
- CDH10 (cadherin 10)
- EPM2A (EPM2A glucan phosphatase, laforin)
- GRIA1 (glutamate ionotropic receptor AMPA type subunit 1)
- GRIA2 (glutamate ionotropic receptor AMPA type subunit 2)
- HTR1A (5-hydroxytryptamine receptor 1A)
- IL1B (interleukin 1 beta)
- IL1RAPL1 (interleukin 1 receptor accessory protein like 1)
- LBR (lamin B receptor)
- RAB38 (RAB38, member RAS oncogene family)
- SCN4A (sodium voltage-gated channel alpha subunit 4)
- SERPINI1 (serpin family I member 1)
- SUGCT (succinyl-CoA:glutarate-CoA transferase)
- TKT (transketolase)

Gene list: Pddf ax neuropsychiatric neurons, PMC6062993 (Table1)
Study: PMC6062993
